Organism: Homo sapiens
Source: Enrichr library LINCS L1000 Chem Pert
Set type: genes differentially expressed after treatment with a drug or compound
Resource: https://clue.io/

Up-regulated or higher (135):
AAGAB ACTB ACTG1 ADH5 ADRA2A ADRA2B AGGF1 ANP32A AP1S1 APBA1 APEH APOE ARHGEF3 ARIH1 ASRGL1 BEX4 BMP8A C11orf71 C2CD5 C5 CA14 CCL25 CCR9 CDC14B CDH3
CDK17 CEP104 CEP72 COL8A2 COPZ2 COX16 CPED1 CRCP CTBP1 CYP2W1 CYP3A43 CYP51A1 DCAF10 DMWD EDNRB ELAC2 EPB41L1 EPOR FDFT1 FOXC2 FOXRED2 FRS3 FSCN1 GABRA3 GAPDH
GRID2 GYS1 HLA-C HNF4G HSD17B11 HTR2C HTR3A IRS4 ITGA2 ITGA4 JUN KAZN KIF17 LHFPL6 LOX LSM14A MAIP1 MAP2K3 MNAT1 MPC2 MTMR7 NEU2 NPM1 OGFRL1 OTOF
PAX8 PBX1 PGAM1 PIGF PIN1P1 PLP1 PLS3 PLSCR2 PLSCR4 PLXDC1 PLXNB1 PMEPA1 PODXL POLR3F PRKAG2 PRODH PROS1 PTK2B PTPRC PTPRO RAC2 RFC2 RFPL2 RFX1 RIMS2
RNASEH2A RPA1 RPA2 SLC22A5 SLC29A1 SLC30A10 SLC38A6 SMNDC1 SNAPC3 SPAG1 SPINK2 SPPL2B SQLE SRCAP SRGN SRPK3 SYK TCF7 TCTN1 TGFB2 TLCD3A TMCO1 TRAPPC3 TRIM13 UBQLN2
UGCG VEGFA XK ZNF443 ZSCAN5A ZSWIM1 ZWILCH ZWINT ZXDB ZXDC

Down-regulated or lower (75):
ABCC6, ACSF2, ADAMTS6, ADCK2, AKAP7, AP1M2, ARHGAP25, ASAP3, ASGR1, ATXN7L1, B3GALT1, BCKDHB, BFAR, BMAL1, BMP3, CA4, CASKIN2, CCL22, CCNL2, CDC14B, CENPC, CIB2, CMTM6, COPB2, CYP1A1,
DRAM1, DYRK1B, EGFR, EID1, EML3, EXT1, FXR1, FZD7, HCN2, HDAC6, HEATR1, HFE, HLA-DMA, IGFALS, INPP1, ISL1, KCND2, KRTAP9-9, LINC01565, LPAR2, MTERF3, MTHFD2, NPAS2, NRF1, PHC1,
PLCB3, POLR1HASP, RERGL, SOX4, TAF6, TBC1D16, TLE1, ZNF783, ZNF787, ZNF79, ZNF839, ZNF84, ZNF93, ZNHIT1, ZNHIT2, ZNHIT3, ZNHIT6, ZNRF4, ZP2, ZPBP, ZRSR2, ZSCAN12, ZSCAN16, ZYX, ZZEF1

Set: CPC006 HCC15 6H-BRD-K25737009-40.0
